# DC-39-CT52_0.01uM

Organism: Homo sapiens
Source: Harmonizome dataset NIBR DRUG-seq U2OS MoA Box Gene Expression Profiles
Set type: drug perturbation
Association: gene-drug perturbation associations by differential expression of gene following drug perturbation
Measurement: gene expression by RNA-seq

Dose=0.01uM (Novartis)

Increased expression (5):
PPDPF, C6orf58, TNNT1, CD59, MUC2

Decreased expression (8):
LRRC37B, CCDC51, POLR1E, HNRNPM, RAP2B, CTNNBL1, UBE2F, SSR1
